phenazopyridine-6234
Homo sapiens, Harmonizome dataset CMAP Signatures of Differentially Expressed Genes for Small Molecules

Set type: small molecule perturbation
Association: gene-small molecule associations by differential expression of gene following small molecule perturbation
Measurement: gene expression by microarray

Increased expression (99):
- AK1 (adenylate kinase 1)
- AKR1C1 (aldo-keto reductase family 1 member C1)
- AKR1C2 (aldo-keto reductase family 1 member C2)
- AOX1 (aldehyde oxidase 1)
- ARAP2 (ArfGAP with RhoGAP domain, ankyrin repeat and PH domain 2)
- ATP7B (ATPase copper transporting beta)
- BCL11B (BCL11 transcription factor B)
- BTBD7 (BTB domain containing 7)
- CAMK1D (calcium/calmodulin dependent protein kinase ID)
- CAMKMT (calmodulin-lysine N-methyltransferase)
- CASP1 (caspase 1)
- CBX8 (chromobox 8)
- CCL27 (C-C motif chemokine ligand 27)
- CCNG2 (cyclin G2)
- CHRNA6 (cholinergic receptor nicotinic alpha 6 subunit)
- CIDEB (cell death inducing DFFA like effector b)
- CLBA1 (clathrin binding box of aftiphilin containing 1)
- COL5A1 (collagen type V alpha 1 chain)
- COMMD4 (COMM domain containing 4)
- CRTC1 (CREB regulated transcription coactivator 1)
- CSE1L (chromosome segregation 1 like)
- CXCR2 (C-X-C motif chemokine receptor 2)
- CYP17A1 (cytochrome P450 family 17 subfamily A member 1)
- CYP1A1 (cytochrome P450 family 1 subfamily A member 1)
- DACH1 (dachshund family transcription factor 1)
- DGAT1 (diacylglycerol O-acyltransferase 1)
- DMPK (DM1 protein kinase)
- DUSP10 (dual specificity phosphatase 10)
- EIF1AY (eukaryotic translation initiation factor 1A Y-linked)
- ELP1 (elongator acetyltransferase complex subunit 1)
- FLCN (folliculin)
- H2AC14 (H2A clustered histone 14)
- HLA-J (major histocompatibility complex, class I, J (pseudogene))
- HOXC8 (homeobox C8)
- IDI2-AS1 (IDI2 antisense RNA 1)
- IFFO1 (intermediate filament family orphan 1)
- IGSF1 (immunoglobulin superfamily member 1)
- IL11 (interleukin 11)
- INHBA (inhibin subunit beta A)
- INPP4A (inositol polyphosphate-4-phosphatase type I A)
- INSIG1 (insulin induced gene 1)
- IRS2 (insulin receptor substrate 2)
- KIAA0319L (KIAA0319 like)
- KLHL24 (kelch like family member 24)
- LINC00339 (long independently transcribed non-coding RNA 339)
- LMO2 (LIM domain only 2)
- LPL (lipoprotein lipase)
- MAFF (MAF bZIP transcription factor F)
- ME1 (malic enzyme 1)
- MIIP (migration and invasion inhibitory protein)
- MLLT10 (MLLT10 histone lysine methyltransferase DOT1L cofactor)
- MMP3 (matrix metallopeptidase 3)
- MTMR3 (myotubularin related protein 3)
- MYT1 (myelin transcription factor 1)
- NDUFB7 (NADH:ubiquinone oxidoreductase subunit B7)
- NEK11 (NIMA related kinase 11)
- NF2 (NF2, moesin-ezrin-radixin like (MERLIN) tumor suppressor)
- NIPAL3 (NIPA like domain containing 3)
- NOS1 (nitric oxide synthase 1)
- OAS2 (2'-5'-oligoadenylate synthetase 2)
- PADI1 (peptidyl arginine deiminase 1)
- PAPPA2 (pappalysin 2)
- PDE1C (phosphodiesterase 1C)
- PDGFA (platelet derived growth factor subunit A)
- PI4K2A (phosphatidylinositol 4-kinase type 2 alpha)
- PLA2G4C (phospholipase A2 group IVC)
- PLAA (phospholipase A2 activating protein)
- PODXL2 (podocalyxin like 2)
- POGZ (pogo transposable element derived with ZNF domain)
- PRPF18 (pre-mRNA processing factor 18)
- RLN1 (relaxin 1)
- RNF24 (ring finger protein 24)
- RPGR (retinitis pigmentosa GTPase regulator)
- SAPCD1 (suppressor APC domain containing 1)
- SCNN1A (sodium channel epithelial 1 subunit alpha)
- SEMA4A (semaphorin 4A)
- SIPA1L3 (signal induced proliferation associated 1 like 3)
- SMARCD1 (SWI/SNF related BAF chromatin remodeling complex subunit D1)
- SPINK4 (serine peptidase inhibitor Kazal type 4)
- SPTLC3 (serine palmitoyltransferase long chain base subunit 3)
- SRPX (sushi repeat containing protein X-linked)
- STC1 (stanniocalcin 1)
- STRA6 (signaling receptor and transporter of retinol STRA6)
- SUGP1 (SURP and G-patch domain containing 1)
- TCTA (T cell leukemia translocation altered)
- TFDP2 (transcription factor Dp-2)
- TFE3 (transcription factor binding to IGHM enhancer 3)
- TMEFF1 (transmembrane protein with EGF like and two follistatin like domains 1)
- TMEM259 (transmembrane protein 259)
- TNFAIP3 (TNF alpha induced protein 3)
- TNFSF13 (TNF superfamily member 13)
- TREX1 (three prime repair exonuclease 1)
- UBE3A (ubiquitin protein ligase E3A)
- UNC13A (unc-13 homolog A)
- WIPI1 (WD repeat domain, phosphoinositide interacting 1)
- ZFPL1 (zinc finger protein like 1)
- ZNF250 (zinc finger protein 250)
- ZNF589 (zinc finger protein 589)
- ZNF862 (zinc finger protein 862)

Decreased expression (99):
- ABHD18 (abhydrolase domain containing 18)
- ANKRD36 (ankyrin repeat domain 36)
- ARFGAP1 (ARF GTPase activating protein 1)
- ARHGAP11A (Rho GTPase activating protein 11A)
- ARMC6 (armadillo repeat containing 6)
- ASPSCR1 (ASPSCR1 tether for SLC2A4, UBX domain containing)
- ATF3 (activating transcription factor 3)
- AZI2 (5-azacytidine induced 2)
- BAP1 (BRCA1 associated deubiquitinase 1)
- BORA (BORA aurora kinase A activator)
- C10orf88 (chromosome 10 open reading frame 88)
- CHMP6 (charged multivesicular body protein 6)
- CHMP7 (charged multivesicular body protein 7)
- CLASP1 (cytoplasmic linker associated protein 1)
- DCUN1D2 (defective in cullin neddylation 1 domain containing 2)
- DDX31 (DEAD-box helicase 31)
- DLEU2 (deleted in lymphocytic leukemia 2)
- DYNC2H1 (dynein cytoplasmic 2 heavy chain 1)
- DYRK4 (dual specificity tyrosine phosphorylation regulated kinase 4)
- ERO1A (endoplasmic reticulum oxidoreductase 1 alpha)
- FAM222B (family with sequence similarity 222 member B)
- FERRY3 (FERRY endosomal RAB5 effector complex subunit 3)
- FOXC1 (forkhead box C1)
- FOXRED2 (FAD dependent oxidoreductase domain containing 2)
- FPGS (folylpolyglutamate synthase)
- GBF1 (golgi brefeldin A resistant guanine nucleotide exchange factor 1)
- GFOD1 (Gfo/Idh/MocA-like oxidoreductase domain containing 1)
- GHR (growth hormone receptor)
- GLI3 (GLI family zinc finger 3)
- GMEB1 (glucocorticoid modulatory element binding protein 1)
- GNL2 (G protein nucleolar 2)
- GSTT1 (glutathione S-transferase theta 1)
- GTF2H2B (general transcription factor IIH subunit 2B (pseudogene))
- GTF2I (general transcription factor IIi)
- H1-3 (H1.3 linker histone, cluster member)
- HAUS6 (HAUS augmin like complex subunit 6)
- ICE2 (interactor of little elongation complex ELL subunit 2)
- IMPACT (impact RWD domain protein)
- INO80D (INO80 complex subunit D)
- IRF7 (interferon regulatory factor 7)
- KCNN4 (potassium calcium-activated channel subfamily N member 4)
- KCTD20 (potassium channel tetramerization domain containing 20)
- KDM5C (lysine demethylase 5C)
- KIFC1 (kinesin family member C1)
- KLHL27 (kelch like family member 27)
- KRABD4 (KRAB domain containing 4)
- KRT13 (keratin 13)
- LAMA5 (laminin subunit alpha 5)
- LHPP (phospholysine phosphohistidine inorganic pyrophosphate phosphatase)
- LMNB1 (lamin B1)
- LYPD1 (LY6/PLAUR domain containing 1)
- MITF (melanocyte inducing transcription factor)
- MMD (monocyte to macrophage differentiation associated)
- MORC3 (MORC family CW-type zinc finger 3)
- MSL1 (MSL complex subunit 1)
- MYL5 (myosin light chain 5)
- NCAM2 (neural cell adhesion molecule 2)
- NEIL3 (nei like DNA glycosylase 3)
- OGFRL1 (opioid growth factor receptor like 1)
- PDSS1 (decaprenyl diphosphate synthase subunit 1)
- PDZRN3 (PDZ domain containing ring finger 3)
- PEX26 (peroxisomal biogenesis factor 26)
- PGGT1B (protein geranylgeranyltransferase type I subunit beta)
- PLA2G15 (phospholipase A2 group XV)
- PMP22 (peripheral myelin protein 22)
- POR (cytochrome p450 oxidoreductase)
- PTPN13 (protein tyrosine phosphatase non-receptor type 13)
- PYGB (glycogen phosphorylase B)
- RAB23 (RAB23, member RAS oncogene family)
- RAB3IL1 (RAB3A interacting protein like 1)
- RAC3 (Rac family small GTPase 3)
- RAD54L2 (RAD54 like 2)
- RHPN1-AS1 (RHPN1 antisense RNA 1)
- RIC8B (RIC8 guanine nucleotide exchange factor B)
- RINT1 (RAD50 interactor 1)
- RNF126P1 (ring finger protein 126 pseudogene 1)
- SCML2 (Scm polycomb group protein like 2)
- SGTA (small glutamine rich tetratricopeptide repeat co-chaperone alpha)
- SHPK (sedoheptulokinase)
- SLC16A6 (solute carrier family 16 member 6)
- STAG3 (STAG3 cohesin complex component)
- STARD13 (StAR related lipid transfer domain containing 13)
- TFB1M (transcription factor B1, mitochondrial)
- TPST2 (tyrosylprotein sulfotransferase 2)
- TRAPPC6A (trafficking protein particle complex subunit 6A)
- TSPAN14 (tetraspanin 14)
- TSPAN5 (tetraspanin 5)
- UGGT1 (UDP-glucose glycoprotein glucosyltransferase 1)
- URB2 (URB2 ribosome biogenesis homolog)
- WWC2 (WW and C2 domain containing 2)
- XRCC2 (X-ray repair cross complementing 2)
- ZBED1 (zinc finger BED-type containing 1)
- ZBTB3 (zinc finger and BTB domain containing 3)
- ZDHHC18 (zDHHC palmitoyltransferase 18)
- ZNF106 (zinc finger protein 106)
- ZNF180 (zinc finger protein 180)
- ZNF226 (zinc finger protein 226)
- ZNF83 (zinc finger protein 83)
- ZNHIT2 (zinc finger HIT-type containing 2)
